# PRR13

Organism: Homo sapiens
Source: CM4AI KOLF21J CRISPRi Gene Perturbation Atlas, Harmonizome

Up-regulated genes (240):
ABCA4, ABCB1, ABCG8, ACBD4, ALOX12B, ALPK2, ANKIB1, ANTKMT, ANXA2R, ASCL2, ASNSD1, BEST2, BFSP2, BIN2, BORCS7, C11orf16, C1QTNF1, C2CD4A, CABCOCO1, CACNA1S, CAMSAP2, CAPZA2, CASKIN2, CATSPERZ, CCDC17,
CCDC178, CCL18, CD22, CD33, CFHR4, CFP, CHAD, CHADL, CIMIP2B, CISH, CLDN14, CLXN, CNST, COA1, COL6A5, COPS8, COX8C, CPLX1, CPXM2, CUL7, CYP27B1, CYP2A6, DGKG, DIRAS2, DKK1,
DMTN, DNAH8, DNAH9, DNAJB13, DSG1, DUSP26, DUXB, EBF3, ECM1, EGFL6, ERVV-1, ESYT2, ETV2, FADS2, FAM131C, FAM180A, FAM216B, FAM228A, FANCM, FGF18, FGF8, FOSL2, FOXP3, FXR1, GABRR1,
GASK1B, GDPD3, GJB3, GNG11, GNLY, GOLGA6A, GPR37L1, GPR61, GPR75, GPRASP3, GREM1, GRP, GSC, GTF2A1L, GYPB, HDAC3, HES3, HEY1, HGF, HLX, HOXB1, HUS1B, IMPG1, IP6K3, KCNF1,
KCNT1, KDR, KLF1, KLF4, KLHDC8A, KLK11, KLK15, KRT39, L1TD1, LCN12, LCT, LMOD3, LMTK1, LOC124900192, LRG1, LRRC70, LY6G6D, MAB21L1, MACIR, MARVELD1, MDN1, MED18, MGAT4D, MIP, MOAP1,
MOV10L1, MS4A7, MTMR4, MVB12A, MYH6, MYO7B, NAA20, NAT10, NME5, NMUR1, NPFF, NPY2R, NT5DC4, NWD1, ODF4, OR2A25, OR2B6, OR56B2, ORMDL3, PAQR8, PCDH17, PDIA5, PDK4, PENK, PF4V1,
PHF23, PHYH, PIWIL3, PKD1L1, PLEKHG7, PNMA8B, POLR1B, POLR1H, POLR3G, PPP1R3D, PRB1, PRICKLE4, PROB1, PRR35, PTGDR2, PYGM, RANBP3L, RASAL3, RASD1, RASGEF1C, RASL11A, REC114, REEP5, RETNLB, RIIAD1,
RLN1, RNF115, RNF183, RPS12, RPS29, RUFY4, S100A5, S100B, S100Z, SAG, SCNN1D, SCOC, SELENOS, SERTM1, SHOX2, SLC13A1, SLC38A3, SLC39A2, SLC39A5, SLC5A7, SLFN12L, SMIM19, SMIM35, SMTNL1, SNAI3,
SPAG8, SPDYC, SPIN3, SPINT3, SPRR2F, SSX3, SYCP1, SYTL4, TAF7L, TAS2R13, TEX10, THEM5, THEM6, THSD8, TLR6, TMEM271, TMEM40, TMEM72, TMT1B, TNFSF10, TREML2, TRIM15, TTC9B, TUBA3E, TUBB8,
TWIST1, UPRT, USP36, UTS2, UTS2B, VEGFD, WDR64, WEE2, WNT16, ZACN, ZFP36, ZNF624, ZNF667, ZNF836, ZNF92
